Organism: Homo sapiens
Source: Harmonizome dataset CM4AI KOLF21J CRISPRi Gene Perturbation Atlas
Set type: gene perturbation
Association: gene-gene perturbation associations by differential expression of gene A following perturbation of gene B
Measurement: gene expression by RNA-seq

Increased expression (244):
MUCL3, DEGS2, SLX1A, TACSTD2, GGN, PDYN, HSD11B1, NRROS, OTOP2, APOBEC3A, HK3, SSMEM1, HUS1B, CLEC19A, CCNB3, LURAP1L, RIMBP2, GRXCR1, RSPH14, MYMK, LCNL1, LRRC63, TDRD6, SLC26A4, TM4SF1,
POLL, COL20A1, AGTR1, LILRA2, DNAJC5B, NPAP1, RTP3, SLC26A9, TACR2, CX3CL1, UGT1A8, TNFSF15, PEAR1, AZGP1, ACVRL1, MAGED4, RIMBP3C, S100A1, SPINK13, GPR101, TREML1, TRPC5OS, GALR3, MS4A15, UCP1,
APLN, TMEM191B, C6orf58, DMRTC1B, OPRL1, ASPA, SLC39A5, BIRC3, GUCY2F, TPPP, GNG14, MGAT4D, ACER1, DUSP8, SF3B5, CATSPERT, TMPRSS4, SMPX, ADRB1, BDKRB1, GC, CAPN9, YIPF7, EXOC1L, ADAMTSL4-AS2,
NOTCH2NLB, PVALEF, SERTM2, DUSP29, PRORP, SQOR, UTP4, STAT3, GCSAM, ABCA9, GDF10, TLR6, AMHR2, CBLN2, BBS9, VIT, PCDHA3, FPR2, TBX21, SLC22A10, RASAL3, CDKN2A, DYNAP, LTK, GDF9,
FRK, TAS1R3, ARMC12, OR2D2, SAMD11, OOSP1, C9, MS4A6E, GPAT2, CARD9, EPYC, TBX1, PCDHGB4, PCDHGB5, TFAP2A, FNDC8, RSAD2, ZSCAN4, CTXN2, ECE2, TBPL2, COL27A1, STMND1, SOSTDC1, PRSS57,
HTR1B, HCAR1, FCN3, ERMN, HAMP, CNTF, NPBWR1, ODF4, APBB1IP, CCL17, DHH, KCNN4, ISL1, IL19, KISS1, KLK12, SLC6A17, EXTL1, CHRNA6, CDRT15L2, RETNLB, CYSLTR1, CATIP, UBE3A, KLF2,
TEKT5, SH2D1B, CYP2W1, AMPD1, SMPD3, STOML3, VWA3A, CDCP2, IL18RAP, ANGPTL6, LRRN4, CD22, TGM1, IL18R1, ZNF804B, ITGAM, GCNT3, FGF5, SHKBP1, ZNF831, ADRA2A, XCR1, MAEL, SLC25A31, LGALS14,
CSF1R, CYP2J2, NUTM2B, NPAS4, POTEI, POU3F2, PCDHAC2, CD8A, MEIS1, SPNS3, TTC36, GPRC6A, PTCRA, MEPE, NUTM2F, DDTL, TMSB15C, CRTAC1, SAMD4A, SEMA3A, MAP3K2, ZNF488, RSPH9, SCTR, AREL1,
TBX10, NBEAL1, SLC25A27, PIAS4, DGKQ, PDE5A, ITSN1, CSTL1, SLC2A2, TEX46, THSD7B, PHF10, SOX6, NDST2, TRAF3, WASF3, NXPH1, SLC4A8, LAMTOR3, SEMA3D, CLU, TBL1X, SCGB2B2, DLGAP5, GK5,
SLC9C2, MARCHF5, FRMD8, NDUFB8, CLSTN2, STAT1, CCDC148, CYBRD1, SH3GLB1, FAM133B, SHLD1, DUS1L, PLPP6, CFAP91, SATB2, NEK9, RHOQ, CALCB, ZNF578

Decreased expression (109):
- DCDC2B (doublecortin domain containing 2B)
- SV2C (synaptic vesicle glycoprotein 2C)
- UCP3 (uncoupling protein 3)
- DDC (dopa decarboxylase)
- NMUR1 (neuromedin U receptor 1)
- PRKCA (protein kinase C alpha)
- ICAM5 (intercellular adhesion molecule 5)
- SPIN1 (spindlin 1)
- KCNK15 (potassium two pore domain channel subfamily K member 15)
- COL8A2 (collagen type VIII alpha 2 chain)
- TMPRSS6 (transmembrane serine protease 6)
- PLGLB1 (plasminogen like B1)
- PRAM1 (PML-RARA regulated adaptor molecule 1)
- GRIN2C (glutamate ionotropic receptor NMDA type subunit 2C)
- CCDC38 (coiled-coil domain containing 38)
- WDR93 (WD repeat domain 93)
- MLANA (melan-A)
- HGF (hepatocyte growth factor)
- RASA4B (RAS p21 protein activator 4B)
- UTP15 (UTP15 small subunit processome component)
- OR7D2 (olfactory receptor family 7 subfamily D member 2)
- KHDC1L (KH domain containing 1 like)
- ASMT (acetylserotonin O-methyltransferase)
- GUCY2D (guanylate cyclase 2D, retinal)
- IMPG2 (interphotoreceptor matrix proteoglycan 2)
- KLHL34 (kelch like family member 34)
- DOK3 (docking protein 3)
- CBARP (CACN subunit beta associated regulatory protein)
- CLGN (calmegin)
- MEIOSIN (meiosis initiator)
- TSGA10IP (testis specific 10 interacting protein)
- CHCT1 (CHD1 helical C-terminal domain containing 1)
- SAMD5 (sterile alpha motif domain containing 5)
- CFAP61 (cilia and flagella associated protein 61)
- TSPAN16 (tetraspanin 16)
- PRTN3 (proteinase 3)
- HHEX (hematopoietically expressed homeobox)
- CALY (calcyon neuron specific vesicular protein)
- TERB1 (telomere repeat binding bouquet formation protein 1)
- GBX1 (gastrulation brain homeobox 1)
- SLC17A7 (solute carrier family 17 member 7)
- AQP4 (aquaporin 4)
- NAXE (NAD(P)HX epimerase)
- GOLGA8N (golgin A8 family member N)
- ILF2 (interleukin enhancer binding factor 2)
- F2RL2 (coagulation factor II thrombin receptor like 2)
- AKR1B15 (aldo-keto reductase family 1 member B15)
- BTNL8 (butyrophilin like 8)
- ATF1 (activating transcription factor 1)
- PLEKHO2 (pleckstrin homology domain containing O2)
- LIPA (lipase A, lysosomal acid type)
- F8A1 (coagulation factor VIII associated 1)
- PPAN (peter pan homolog)
- LDAF1 (lipid droplet assembly factor 1)
- FGFRL1 (fibroblast growth factor receptor like 1)
- ACOT8 (acyl-CoA thioesterase 8)
- KIF13B (kinesin family member 13B)
- SEZ6 (seizure related 6 homolog)
- CCL2 (C-C motif chemokine ligand 2)
- MEGF10 (multiple EGF like domains 10)
- PSTK (phosphoseryl-tRNA kinase)
- SORCS2 (sortilin related VPS10 domain containing receptor 2)
- GPR75-ASB3 (GPR75-ASB3 readthrough)
- GSG1 (germ cell associated 1)
- PCSK4 (proprotein convertase subtilisin/kexin type 4)
- PTGR1 (prostaglandin reductase 1)
- NEMP2 (nuclear envelope integral membrane protein 2)
- YDJC (YdjC chitooligosaccharide deacetylase homolog)
- ZBTB18 (zinc finger and BTB domain containing 18)
- PRSS53 (serine protease 53)
- ARPP19 (cAMP regulated phosphoprotein 19)
- SLC30A10 (solute carrier family 30 member 10)
- GPRASP1 (G protein-coupled receptor associated sorting protein 1)
- SAXO5 (stabilizer of axonemal microtubules 5)
- CHD1L (chromodomain helicase DNA binding protein 1 like)
- SMCR8 (SMCR8-C9orf72 complex subunit)
- CAMK2N2 (calcium/calmodulin dependent protein kinase II inhibitor 2)
- CALM3 (calmodulin 3)
- NOTCH1 (notch receptor 1)
- ZNF585A (zinc finger protein 585A)
- EXOC7 (exocyst complex component 7)
- EMC1 (ER membrane protein complex subunit 1)
- TTC6 (tetratricopeptide repeat domain 6)
- CCT7 (chaperonin containing TCP1 subunit 7)
- LIPG (lipase G, endothelial type)
- RBM45 (RNA binding motif protein 45)
- EVI5L (ecotropic viral integration site 5 like)
- CREB1 (cAMP responsive element binding protein 1)
- PCGF2 (polycomb group ring finger 2)
- RC3H1 (ring finger and CCCH-type domains 1)
- FAM114A1 (family with sequence similarity 114 member A1)
- ATP10D (ATPase phospholipid transporting 10D (putative))
- CCDC30 (coiled-coil domain containing 30)
- ZBTB45 (zinc finger and BTB domain containing 45)
- SUDS3 (SIN3A corepressor complex component SDS3)
- CHCHD4 (coiled-coil-helix-coiled-coil-helix domain containing 4)
- MUL1 (mitochondrial E3 ubiquitin protein ligase 1)
- TMED4 (transmembrane p24 trafficking protein 4)
- HAVCR2 (hepatitis A virus cellular receptor 2)
- CDR2L (cerebellar degeneration related protein 2 like)
- HINT3 (histidine triad nucleotide binding protein 3)
- CCDC59 (coiled-coil domain containing 59)
- TMEM116 (transmembrane protein 116)
- TMOD2 (tropomodulin 2)
- CMTM7 (CKLF like MARVEL transmembrane domain containing 7)
- ITFG2 (integrin alpha FG-GAP repeat containing 2)
- ACVR2B (activin A receptor type 2B)
- TMEM232 (transmembrane protein 232)
- SERPINB6 (serpin family B member 6)

Set: POU2AF1
POU class 2 associating factor 1.  (NCBI Entrez Gene Database, 5450)
